Gene set: BRD-K04785821
Species: Homo sapiens
Database: Harmonizome dataset LINCS L1000 CMAP Chemical Perturbation Consensus Signatures
Set type: small molecule perturbation
Association: gene-small molecule associations by differential expression of gene following small molecule perturbation
Measurement: gene expression by L1000 assay

Increased expression (246):
RFC2, TWF2, ZNF91, ADM2, PRR34, LIPF, PDE1B, DIO3, NT5C, SDF2L1, TAPBPL, PDIA2, METRN, HAAO, CHRNB1, ZKSCAN1, GAST, ING4, DNAJC1, NHERF4, TTYH1, CHST11, CYB561D2, AMDHD2, ATF3,
SECTM1, DENND5B, SLC50A1, MRTO4, HEMK1, GBX1, ESPN, ABCG2, NME6, BARX1, NDUFAF3, LMAN1L, DNAJC22, BAG1, CEND1, HS1BP3, TNS4, LRRC23, RIPOR1, ANKRD1, RPAIN, CETN2, IL18BP, ZMAT5, PCDHA3,
IGF2BP1, ADGRG1, GNB1L, PTN, TRIM9, ATP4A, PTPRCAP, PGC, VILL, ZC4H2, GSDMD, FRZB, RAB32, DAP3, CPA4, GAS2L1, FBN2, FER, STOML1, PYCR3, ABHD14A, ANTKMT, GABRD, NRXN1, GALK1,
TMEM121, GKN1, HYAL2, GCK, RLBP1, EVA1B, ABHD11, ESR2, LTBR, SOX9, HOXC11, CBLIF, COLGALT2, ATP1A2, KLF6, CCDC85B, NCAPH2, SHARPIN, RSL1D1, NAGLU, PDLIM1, CLIC1, PPY2P, CRIP1, PARN,
UNC5B, STAMBP, MZT2A, HES1, RAB30, SFMBT1, TMED3, MVK, CCIN, ERCC1, ADGRE5, KRT33A, KCNG1, PPARG, ROM1, HMOX2, STON1, DDOST, AGAP2, MATN4, TNFRSF21, POMC, FKBP2, GINS4, HYI,
EYA4, TINAGL1, MCAM, PDE4D, LYZ, RNF126, H1-0, BRME1, MAFF, RHOB, HPCAL1, EEF1D, SNTA1, NAA80, STAT3, SLC6A7, CWF19L1, HOXC5, TSR3, PDE4C, TMC6, UCK2, OARD1, ZFHX4, IL1RAPL1,
LGALS1, NUDT18, COL9A1, RABAC1, VPS35, GPR162, SLC52A2, TLE5, ZNF771, MRPS18A, VIPR2, LYZL6, SULT1B1, NAALADL1, TBC1D22A, SCNN1D, CXCR5, CDH22, HDAC11, DCTPP1, LYL1, PMVK, HABP4, GPR20, GTF3A,
MRPL24, GBA1LP, GFER, IER3, LIAS, EGFL7, DNAAF8, COPS6, FFAR3, DUX4L8, ACADS, FXYD6, BCL7C, CPLANE2, TMEM186, NFATC1, FIS1, LCT, MANF, ZNF154, KBTBD11, PALLD, COL9A2, NOL12, TMEM160,
SSR2, IGFALS, MAK, DEFA6, FABP3, BPHL, GJC2, KRT34, AQP3, KRT19, NR2F1, S1PR4, MXD4, FAM76A, LBX1, LGI1, S100A10, EFCAB6, NOS1, POLR2J2, RRP7A, SLC25A13, PSPN, ATP4B, ISG20,
HS3ST2, H2AZ2, SLC9A2, MORN1, ADRA2B, SEPTIN9, MRPS7, RXRG, CLCN4, FAM182A, DSN1, SLC22A14, RAB29, AFF2, OSBPL10, ZNF787, CCDC134, PKD2L1, MPG, DSTN, MRPS18B

Decreased expression (270):
RBM25, PPP2R1B, BACE1, SETD1B, MAPK1IP1L, ZCCHC14, AREL1, WDR59, GMNN, NUP62, MAP3K4, RAF1, CLINT1, HSP90B2P, MDN1, SUSD6, OTUD4, CPNE3, TBC1D2B, MAP3K5, UBXN2B, RBM12B, NUP153, SRPRB, SMARCA4,
MRFAP1L1, EXD2, DYRK1A, YTHDF3, PLCB4, ASPM, ITGB5, RBM4B, DEPDC1, ATP6V1A, RECK, FAM193B, ZCCHC2, PRCC, TOPORS, PASK, ZNF443, AUTS2, DLGAP5, MAML1, FMR1, STK25, BCOR, CNOT6, SRSF11,
SLAMF1, RSBN1, EED, ANKRD12, KLHL3, SNX19, SMNDC1, XPO1, RAB2A, FOCAD, PARP1, ARID4A, PIK3R1, ANKRD46, OTUD3, CDK12, UBE2W, CSTF3, INTS8, SLC30A5, API5, ACBD3, FBXO34, TGS1, TYK2,
CHERP, SIM1, SMC3, UNC119B, BCLAF1, GSPT2, TERF1, HS3ST3A1, PLEKHF2, RAD54B, MSH6, ACAD8, MORC3, TTK, RCOR1, DEFB1, USP32P2, FRAT2, DNMT3B, KIF2C, ZNF318, ZNF211, MTDH, TROAP, RANBP10,
MAP3K9, UBE2Z, PIKFYVE, PRP4K, LTN1, RBM15, RBL2, RANBP2, KPNA2, USP22, UNC13B, CCDC6, PRRC1, HLTF, DICER1, SHROOM2, HELZ, SUPT16H, FNBP4, PNN, FOXN2, SEC24A, CLK4, PRKAB2, CBR1,
CDK13, TPX2, FAF2, GAPVD1, ATMIN, ATG2B, VGLL3, TRAK2, PIP4K2B, APPBP2, CDK1, RPRD2, HMGB3, WAPL, ARFGEF1, SMARCA2, PCCA, CUL3, KRTAP5-9, SMG7, NCAPD3, GSE1, CHTOP, PLPPR4, NT5E,
DCP2, MTOR, TM9SF2, GOLGA8A, LRRC40, ATG4B, FBXW11, PCF11, PPP1R12A, RAD21, COIL, RPL17, ESRP2, ATG14, CEACAM6, CDC42EP3, TSPYL5, AP1G1, HERC1, BAZ2B, VPS13B, MON2, CKAP5, IL1RAP, TAF4,
S100PBP, PTDSS1, ROBO1, RNF38, WDR26, UTP3, DDX41, PTK2B, CKAP2, TYW2, WDR91, STX6, CENPT, ACSL4, CLCNKB, PIGN, OBSL1, RBPJ, EVC, PEX11B, FBXO5, KIDINS220, APMAP, PLAGL2, TBC1D13,
TIAL1, GOLGA8H, ZNF217, USP21, BRWD1, ATP10D, ADAR, TBK1, RABGAP1, TATDN2, HMGN3, POMT1, ZFP64, CYTH1, CAT, FARP2, TMEM120B, SENP6, SLC9A6, GIGYF2, CDCA8, ANP32E, SYNJ1, ANKRA2, FBXO9,
GLDC, EMC2, AGFG1, DR1, MYCBP2, LAMP3, PIAS3, IMPACT, DDX24, ATP1A1, CLDN10, TERF2, PHLPP1, APOOL, RNGTT, HERC2, CCNL2, MED23, PALS1, IFNGR1, PPP2R2A, NAA50, NOL9, CTR9, DPY19L4,
PRUNE1, PIK3R4, UFL1, ZMPSTE24, CALCOCO1, PRPF40A, MTMR4, CSE1L, FNBP1, GCDH, MARK1, ZDHHC7, ATP6AP2, RALBP1, LUC7L3, KMT2A, PLXNA1, HPS5, PKD2, SEPTIN11
